Gene set: Parkinson-Associated Snca Variants Dopamine GSE122450 1
Species: Mus musculus
Database: Enrichr library RNAseq Automatic GEO Signatures Mouse
Study: GSE122450
Set type: genes differentially expressed between conditions of a GEO RNA-seq study

Up-regulated or higher (250):
Abhd4, AC152063.15, Adcyap1, Adgrv1, AF529169, Ajap1, Aldh1a1, Aldoa, Ano10, Apcdd1, Arhgap29, Arhgef28, Arrb2, Asns, Atic, Atp1a1, Atp8a2, Barhl2, Bcas1, Bcl2l11, Bnc2, Bnip3, C1ql1, C1ql2, Cachd1,
Cacna2d1, Calb2, Caln1, Carmil3, Cdh13, Cdh7, Cdh9, Cdhr1, Cdk14, Cdkl2, Cdkn1a, Cdkn1c, Cercam, Cgn, Chml, Chst8, Cldn1, Clgn, Cnpy1, Cntln, Colgalt2, Coro2a, Cpne4, Cpne8, Cthrc1,
Ctnna1, Cxcr4, Ddc, Dgka, Dhrs3, Dkk3, Dmrta2, Dnah9, Dzip1, Ebf2, En2, Hlf, Epb41l4a, Epha10, Epha6, Esrrb, Etv5, Evx1, Fam184a, Ferd3l, Fgf13, Foxa1, Foxp2, Fras1, Frem1,
Frem2, Frmd4b, Fstl5, Fxyd7, Fzd1, Gli3, Gm10292, Gpi1, Grem1, Grik4, Gyg1, Hey1, Homer2, Hsd17b10, Ifngr2, Igf1, Igfbp5, Igsf3, Il1rap, Iqcj, Iqschfp, Irx1, Irx2, Irx3, Irx3os,
Irx5, Itm2b, Jhy, Kcna2, Kcna4, Kcnab2, Kcnip4, Kcnj6, Kcnk9, Kcp, Klhdc8a, Klhl1, Klhl13, Lhfpl2, Lhx2, Lhx9, Lmx1a, Lmx1b, Lrp1b, Lrrn1, Lrrtm2, Lsamp, Mab21l1, Mab21l2, Maf,
Ebf3, Mast4, Mcc, Mfsd6, Mgst3, Mims2, Mn1, Mob3b, Mtus2, Myrip, Ncam2, Ndrg1, Ndst3, Necab1, Necab3, Nhlh2, Nkx6-1, Npnt, Nr4a2, Nr5a2, Nrbp2, Nrn1, Ntn1, Ntng1, Ntng2,
Ntsr2, Nwd2, Nxph4, Osbpl3, Osbpl5, Otx1, Otx2, Pam, Parvb, Pax5, Pax7, Pax8, Pbx1, Pcdh18, Pcp4l1, Pcsk2, Pdgfc, Pdia5, Pdzrn3, Pdzrn4, Pfkp, Phlda1, Phldb2, Pitpnm2, Pitx2,
Pknox2, Plec, Plekhh1, Postn, Pou4f2, Prkca, Prkcb, Prkg1, Pter, Ptpru, Rbms3, Ret, Rgs6, Cck, Rora, Rps6ka3, Rsu1, Ryr3, S100a11, Schip1, Sema3f, Serpine2, Serpini1, Sh3gl2, Shisa6,
Shox2, Slc17a6, Slc18a2, Slc1a2, Slc26a7, Slc36a1, Slc6a3, Slc7a5, Slit2, Smpdl3a, Snca, Sned1, Spry4, St6galnac5, Stk39, Stmn2, Stum, Stx1a, Stxbp6, Sv2b, Syt13, Syt17, Syt4, Tafa1, Tcf7l2,
Tfap2b, Tfap2d, Tgfbr3, Th, Tle2, Tle3, Tll1, Tmem163, Tmtc4, Tnfrsf19, Tpi1, Tppp3, Trpv1, Ttc6, Txndc17, Ube2ql1, Uncx, Vat1, Vip, Vps13a, Vwa5b2, Vxn, Wnt5a, Wnt7b, Zfp580

Down-regulated or lower (249):
1600029O15Rik, 4833420G17Rik, Abat, Abcb5, Adgrb1, Adgrf5, Adra2c, Aldh1b1, Amot, Ankrd35, Ankrd44, Ano1, Ap1s2, Arb2a, Arhgap40, Arx, Bach1, Baz2b, BC051142, Brinp2, C2cd3, Cacna1i, Calcr, Camk2a, Ccser1,
Celf2, Cemip2, Cep112, Cited1, Cnr1, Cntnap3, Col6a4, Copg2, Cpne2, Crb1, Crh, Ctbp2, Cux1, Cyp19a1, Dcdc5, Dennd1c, Dlgap2, Dlx1, Dlx2, Dlx5, Dlx6, Drc1, Dstyk, Ecel1, Edar,
Efnb1, Efnb2, Egfem1, Eif4ebp2, Ermn, Ern2, Esr1, Esrrg, Etv1, Ezh2, Fam107b, Fezf1, Fezf2, Fgd3, Fgf15, Fign, Fndc1, Foxg1, Frat2, Fut9, Gabre, Gabrg3, Gad1, Gad2, Galnt17,
Gbx1, Rgs16, Gm13002, Gm13889, Gm15387, Gm1604a, Gm17987, Gm43517, Gm7656, Gm8113, Gng7, Gnrh1, Gpc3, Gpc4, Gpr101, Gpr179, Gpr88, Gria1, Grik2, Has3, Hmx2, Htr2c, Igf2bp2, Igfbpl1, Insm2,
Irs4, Isl1, Islr, Islr2, Kcnh8, Kcnmb2, Kctd16, Kdm5a, Kif26a, Kitl, Klf12, Klhdc8b, Klhl5, Krt76, Lcor, Lhx6, Lhx8, Lin28b, Mafb, Magel2, Mamld1, Man2a1, Map3k1, Gck, Mbtd1,
Megf10, Mest, Mllt3, Mxi1, Mybl2, Myo16, Myo7a, Myt1, Nav3, Ncor2, Neb, Nebl, Nell1, Neurl1b, Nhsl1, Nkx2-1, Nlk, Nol4, Npy, Npy2r, Nr2f1, Nr2f2, Nr3c1, Nrxn3, Parm1,
Pax6, Pcdh20, Pcdhgc3, Pde2a, Pde7a, Pde9a, Phykpl, Plcb1, Plxna2, Pnoc, Prdm16, Prkd1, Prox1, Ptch1, Ptprd, Ptprt, Qki, Rarb, Rasgrp1, Reps2, Rftn1, Rorb, RP24-267I21.3, Rpf1, Rpp25,
Rps6ka2, Rtl5, Sall3, Satb2, Scn5a, Sema3a, Sema3c, Sema3e, Setbp1, Sez6, Sfrp1, Sgcz, Sh3rf3, Shb, Sim1, Sim2, Sinhcaf, Sipa1l2, Six3, Slain1, Slc16a14, Gda, Slc32a1, Slc44a5, Slc6a1,
Slf1, Smad3, Smad4, Smad5, Sntg1, Socs2, Sowaha, Sox1, Sox11, Sox2, Sox5, Sp8, Sp9, Spata13, St18, Stra6, Stxbp2, Syne2, Tbr1, Tekt1, Tent5a, Tial1, Tiam2, Tle1, Tle4,
Traf6, Trip12, Tshz2, Ubash3b, Unc5c, Usp3, Vax1, Vcan, Vstm2a, Wfs1, Wnt7a, Xpr1, Zdbf2, Zdhhc2, Zeb2, Zfp385b, Zfp516, Zfp532, Zfp804a, Zic1, Zic2, Zic3, Zic4, Zim1
